# Rpl11 Recapitulates Diamond-Blackfan Dba GSE72537 1

Organism: Mus musculus
Source: Enrichr library RNAseq Automatic GEO Signatures Mouse
Set type: genes differentially expressed between conditions of a GEO RNA-seq study

Up-regulated or higher (250):
Mapk13, Ptprf, Gzmb, Taf15, Gm3512, Guca1b, Isoc2b, Ltbr, Nradd, Ppihl, Cytip, Trim5, Ddx17, Mbip, Gda, Cdk6, Podxl, Lilrb4b, Mfng, Lrp8, Igf1r, Slc67a1, Pycr1, Nr4a2, Dhcr24,
Peli2, Nr4a1, Hk2, Magee2, Hivep2, Tnfrsf21, Rara, Ca12, Slfn10, Cd37, Calhm2, Lpgat1, Ttc39b, Rras2, Ccnd2, Jup, Zdhhc8, Gstm4, Gab2, Rgs19, Col1a2, Ephx1, Pard3b, Plek2, Npdc1,
Celf2, Ca13, Wls, H2-K1, Cfap54, Eps8, Cd48, Thbs1, Eda2r, Gm20716, Fam124a, Chka, Arid1a, Cap1, Angpt2, Tmem185b, Parm1, Ly9, Slc7a6, Dbt, Cda, Slc25a27, Cbl, Celsr1, Exoc4,
Zfp280c, Pygb, Metrnl, Rps6ka5, Fzd5, Trgc1, Slc30a4, Syngr2, Vps13c, Cpne1, Fut8, Hook1, Kdm6b, Stat3, Slc17a9, Rasl11a, Dhx9, G6pc3, Bivm, Ifi203, App, Tshz1, Gm6158, Itm2c, Mex3a,
Dglucy, Rnf125, Castor1, Adgrg7, Epb41l2, Rsu1, Fli1, B3gnt7, Id2, Scaper, Gvin4, Bbx, Irs2, Nectin1, Epb41l4b, Pkp4, Cers5, Samd4b, Panx1, Gvin-ps6, Btbd9, Fyn, Sfrp4, Hsh2d, Ptp4a3,
Fhl1, Grhl1, Tnfrsf18, Bmp2k, Ctbp2, Cbfa2t3, Stap1, Dstn, Zmat3, Echdc2, Elapor2, Vim, Mycbp2, Myo10, Irf2bpl, Bbc3, Gm8719, Pde4b, Socs1, F2rl3, Farp1, Proz, Smim3, Casp1, Crim1,
Gm8730, Cdkn1a, Ltb4r1, Il6st, F2r, Ikzf2, Casp4, Tm6sf1, Prkcq, Cmip, Kctd12, Zcchc2, Gask1b, Dcun1d2, Ehd3, Ankrd33b, Dbp, Gm7334, Tmem43, Mogat2, Rbms1, Erg, Epop, Zdhhc9, Zfp275,
AI606181, S1pr4, Psrc1, Ifrd1, Foxp1, Mitf, Csnk1e, Tent5a, Rgs18, Serpina3g, Ier5l, Setd7, Tdg-ps, Plk3, Plxdc2, Pfn2, Trim30a, Kmt2d, Cpne3, Hipk1, Pim1, Hsd3b7, Plp2, Fosl2, Ube2d1,
Serpina3f, Bcl10, Mylk, Fndc10, Glipr2, Runx1, C1qtnf6, Stx1a, Nicn1, H1f10, Gpt2, Afg1l, Rmnd1, Eya1, Homer2, Cpd, Tnfsf4, Ptger3, Il2rg, Rarb, Treml2, Trbv13-2, Gm14150, Luzp1, Zfp566, Vegfa,
Dpp4, Mndal, Tmem71, C2cd4a, Cma1, Adgra3, Mef2c, Klf9, Evi2a, Kansl1l, Lat, Adamts17, Zcchc3, Fam43a, Cish, Agpat2, Prrg4, Pbx1, Rab32, Mllt6, Angpt1, Phlda3, Tmem120a, Vps13a

Down-regulated or lower (250):
Hmgb2, Gins4, Sgo1, Fam216a, Gml2, Pkhd1l1, Sack1d, Ppm1l, Clip1, Hmbs, Gm13237, Aqp1, Rhd, Rpl35a-ps2, Fgd6, Rab43, Nxpe2, Mboat2, Mid1, Spon2, Tmem120b, Caprin2, Hemgn, Dhrs11, Setd6,
Pdia2, Uros, Ehhadh, Fbxo47, Ubac1, Pklr, Larp7, Zfp870, Gclc, Blvra, Klf1, Dscc1, Ifi30, Pigq, Txnrd2, Ephx2, Tspan8, Ttll12, Zbtb46, Rpa2, Acsl6, Tceal3, Fhl2, Eid1, Abcb9,
Mgll, Clybl, Rpl22l1, Gab1, Mfhas1, Crip2, Macir, Atp7b, LTO1, Eif4e2, Rpl35a-ps4, Gm10132, Gm7993, Hpn, Gtf2a1, Slc16a10, Kel, Spryd4, Zfp87, Gypa, Tmem170, Tac2, Cenpa, Ptar1, Ankrd37,
Ptpn13, Hexim2, Add2, Mllt3, Pgap6, Btnl10, Zfp526, Urod, Sphk1, Gde1, Rpl35a-ps6, St3gal5, Capn10, Tars3, Lrig1, Septin4, Nudt9, Tlcd4, Ntn4, Hebp1, Prss50, Paqr9, Zfp949, Katnal1, Gm5575,
Armc9, Lmna, Dhrs4, Sap30bp, Bag1, Col5a1, Ctse, Isg20, Marchf2, Timeless, Pnma1, Fpgt, Blvrb, Rbm44, Tmem41b, Hyls1, Orc1, Mrnip, Hba-a2, Ackr1, Mkrn1, Gm28438, Agtr1a, Sh2d4a, Ccdc18,
Asrgl1, Dnajb2, Necap2, Rasgef1c, Matcap2, Ldhd, Lmcd1, Ublcp1, Timmdc1, Gm10243, 6030468B19Rik, Dsc2, Lyrm4, Ly6k, Pithd1, Cgn, Ccdc68, Tmc6, Gm45062, Zfp160, Sqor, Cbr1, Casp6, Mns1, Tspan33,
Gsta4, Fads3, Gins3, Cdr2, Fancl, Selenbp1, Epor, Vdac3-ps1, Slc26a1, Hars1, Camsap1, Tdrd5, Acyp2, Carhsp1, Cela1, Oip5, Cd36, Atl1, Rpl35a-ps3, Klhdc4, Dnajb3, Vstm5, Plpp1, Sptb, Tgm2,
Fn3krp, Txnl1, Stard10, Epb42, Alad, Rph3al, Mims2, Pole3, Leprot, Mpg, Tfb1m, Zg16, Sh3glb2, Cd82, Gtf2f1, Arhgef25, Fbxo10, Foxh1, Nasp, Kif3a, Drc10, Acss1, Klhdc8b, Slc40a1, Sart1,
Nsl1, Tspan15, Mfsd2b, Galnt10, Iqck, Erdr1x, Amdhd1, Tstd3, C1qtnf12, Cldn13, Zbtb1, Gm6061, Gpc4, Mylk3, Scd1, Osgepl1, Ampd3, Epn2, Arhgap39, Nmral1, Slc46a3, Arl4a, Smarce1-ps1, Ppox, Igsf3,
Sec14l2, Acmsd, Stk38, Lpcat1, Rab3il1, Amigo2, Aldh1a7, Lrrc36, Wdsub1, Xlr3b, Pask, Spta1, Slc66a2, Mrps30, Cldn10, Ccnb2, Sppl2b, Nxpe4, Chac2, Ccne1, Gale, Lrr1, Cenph, Dkkl1, Ptpn14

Study: GSE72537
